Silenced gene: LETMD1
Species: Homo sapiens
Database: CM4AI KOLF21J CRISPRi Gene Perturbation Atlas, Harmonizome

Up-regulated genes (191):
SPSB4, CCL15, HMBS, LY6G6D, ARSH, PCDHA2, RFX6, CDKN2B, BPIFB1, PLSCR1, CLEC20A, CHRNG, LAPTM5, GAS2L3, YPEL1, SERINC4, LY96, CIB2, SH3RF1, IFIT1B, CD79A, ADGRE1, LY6K, MAGEB3, MCCD1,
GATA3, POSTN, DMP1, MSANTD5, STX11, GML, SPINK14, B3GNT9, ASCL2, ROS1, CRYBB3, XCR1, CRIP1, AP3D1, SMIM43, CD3E, TEX35, CHAD, FCN1, CCPG1, PRRT1B, SLC38A3, PKMYT1, DIS3, CPA2,
CDA, GADD45GIP1, HSPB9, SMPD3, NOX1, APOBEC4, GPAT2, KISS1, HTRA4, APLNR, TEKT5, CD33, NPPA, SLC22A14, PF4V1, IKBIP, MMP10, NRXN3, TRIM10, BNIP5, SAA4, APOL6, HMX3, PCGF5, HLA-DQA1,
MYOM3, NFILZ, ADORA3, C1orf162, TCF21, THRSP, MISP, MYL7, PAX6, ERVW-1, TEX101, BAG1, FAM90A26, CDX1, CLCA4, HNRNPL, TLX2, CTAGE15, ZBTB17, LRRC24, ASAH2, KCNF1, ETV3L, EML3, NKPD1,
BLOC1S6, TNFRSF13B, DRC7, TMEM79, CIMIP2A, PPP1R3A, PLG, UFL1, CBX8, ARSI, ESAM, FIGLA, DSE, ZNF526, FAM9B, CD5L, UQCRB, MIP, BHMT2, NPAP1, KCNA6, CELA2A, FANCM, PRR20G, NRROS,
SLC6A7, CAPSL, DYNLRB2, NKX2-5, ATPAF1, NEURL3, NEUROD4, PTPN20, UBLCP1, CFHR1, PKDREJ, SLC46A1, EPCAM, SORCS3, CYP2A6, PMP2, PROM2, PIGZ, PRKAB2, CMC2, MYO1A, NANOS3, TAT, ZNF835, ABHD15,
SLC6A19, TKT, CHIT1, PLK5, SPATA46, GUCA1C, PLP2, S100A3, HSPA4, REP15, RARRES2, PNPLA1, FFAR1, VPS50, TREML2, MS4A7, C6, CHRM4, C1orf35, SDR9C7, SLCO1B3, PRICKLE4, GATA4, THSD8, PRR4,
HSD3B2, PPP1R14C, TYROBP, GSDMA, SNRK, STOX2, P2RY1, TECRL, TRPM2, CDC20B, P2RY6, SAR1A, CRYBA1, ENTHD1, KLHL1, FAM120B
